Gene set: POLR2G
Species: Homo sapiens
Database: Harmonizome dataset CM4AI KOLF21J CRISPRi Gene Perturbation Atlas
Description: polymerase (RNA) II (DNA directed) polypeptide G. This gene encodes the seventh largest subunit of RNA polymerase II, the polymerase responsible for synthesizing messenger RNA in eukaryotes. The protein functions in transcription initiation, and is also thought to help stabilize transcribing polyermase molecules during elongation. [provided by RefSeq, Jan 2009] (NCBI Entrez Gene Database, 5436)
Set type: gene perturbation
Association: gene-gene perturbation associations by differential expression of gene A following perturbation of gene B
Measurement: gene expression by RNA-seq

Increased expression (328):
IL18, NBPF26, TTLL3, MRPS9, SHF, TACR3, RPRML, TCF20, NCKIPSD, PLD2, ATP6V1G2, ZNF878, NEK5, NOL11, RXYLT1, ZNF324B, H2BC9, EIF4E2, GCAT, FBXL3, NUDT8, FAM124B, SWT1, MEF2B, PRRT3,
PRDX2, TULP3, ATF4, DENND1B, MFSD2A, AKAP6, HEMK1, PIGV, CD4, BRD10, CCDC110, RNF17, ELF3, MAP3K6, CCDC144A, FOSL1, CLDN1, CCR6, MAP1LC3B, BBS5, SAXO1, TMEM229B, IZUMO1, BIK, OR2A7,
CPED1, CLTA, GBE1, CFHR4, NOTO, FGF20, DUSP15, GSKIP, FREM3, TMEM171, SHC2, IL17RC, IL17RE, SMIM10L2B, HYKK, DPYS, NOL9, LIN37, STAU1, MRM1, APEX2, FSD2, OPRD1, FCGBP, RP1L1,
USP20, CCM2L, DUS3L, ZNF205, COBL, MOCS1, ANKRD29, ANKRD24, PRICKLE3, ISM1, MAGEA4, FOXA2, ZNF461, AREL1, ZBTB42, KCNRG, SLC38A12, FKBP2, IGFLR1, VPS16, C1orf74, ADPRHL1, CADM4, VGLL3, OTUD1,
SCN4B, ESCO2, C9orf43, SF3B6, SLC2A4, CYP2C8, GRID1, RPL28, MASP1, KY, STAT4, DORIP1, H2BC4, NPIPB12, SMIM30, FNDC10, H2AC7, H2AC4, NTMT2, INKA1, TESMIN, EOLA2, MYL11, H2AZ2, CRPPA,
SLC8B1, BTBD1, HTATSF1, ZNF443, SPATA24, RGS22, SYCE1L, GLIPR1L2, ZFP2, TATDN3, CYP4V2, CDKN2A, PRR15, C1QTNF7, ESR1, MC1R, TAS1R1, ZNF25, ZNF772, RNF212B, ACP2, VASH1, UTS2, CD320, ADORA2A,
CCND3, HSPA12B, MRC2, SLC22A1, SRXN1, CDKL4, CCDC42, CNTN3, DLK1, ZNF684, PCSK1N, RBMS2, PNPLA5, DDTL, STPG2, CASKIN1, ZIC1, C11orf65, ZFPM1, TIGD2, KLHL41, SLAIN1, BCL2L2, CDH15, CNOT4,
GABRR2, SNX32, CCDC184, FOXRED2, THNSL2, C15orf61, NFATC2, SLC45A1, P2RX1, NRL, ECH1, ZNF783, NHERF2, KEL, C8orf58, UBE2D4, NMD3, CCDC157, LRRC43, ALPK1, ABCG1, MRLN, TSKU, COPS7A, SIT1,
AQP5, ESYT3, AHR, SNCB, CEMIP, TRMT44, GLDN, TBKBP1, SPIN2B, SPIN2A, CDC37, PCSK6, MEPE, ZBTB7C, CCDC71, SYT7, GJC3, EIF4E1B, FBXL14, ITGAL, TRHR, MOB2, ZNF497, FCHSD1, PCDHA13,
DNASE1L1, ZNF335, ZNF337, FBXL22, SPATA9, LRRC19, CTXN2, KCNV2, SLC4A5, UBALD2, SCUBE3, SCNN1B, LRRC3, FXR2, FANCA, ITGA7, HENMT1, CFAP57, CFAP58, ANKRD49, VEGFC, LEP, FGF8, BTBD18, PVALB,
TMEM221, DEF6, KAT2A, TMEM8B, TCF15, ZNF610, DCAF12, NPR1, TNMD, GJB7, PHF5A, CRY2, MNS1, PTGFR, NFKBIL1, ARSI, PPT2, RPL39, TMEM79, ARRDC2, LGI2, LGR5, LRRC66, GNAZ, ADH5,
FBXL13, IKZF5, GRPR, EGLN1, ANGPTL1, WNT2B, ZBED8, PARP1, TRPM6, TMX1, FGF18, ZBTB3, STARD5, FITM2, SLITRK5, PHYHD1, TBC1D26, ZNF471, B4GAT1, PDCD6, ALAD, CACNA2D2, OR2H2, CCDC167, ADAM20,
PSMA5, HLA-DMA, KCTD4, PPP1R3E, SRPRB, INPP5E, CYP3A43, ATP5MF, ZFHX2, KRTCAP2, ZNFX1, PSMC3, HSPA14, PIGL, ME2, DRP2, TMEM266, CYP19A1, GSAP, DHX58, COLEC11, NFIC, RPL9, RARRES1, NBPF10,
TOE1, PWWP2B, MRPL36

Decreased expression (156):
URM1, WDR46, OTUD7B, LYRM7, SMAD1, METAP1D, CCDC125, L2HGDH, ACTR10, TRIM22, TMEM11, SMTN, FGD1, LRRC8A, RAB21, MRM3, COPS4, PTDSS1, SUGCT, USP4, GFM2, MRPL48, ELP3, ZSCAN5A, KLHDC10,
ZSWIM9, SPRED1, ADAMTS2, FBXL2, BBIP1, HIPK1, FN1, IFT27, APIP, SLC22A15, CHAMP1, THAP4, WDR41, SIX4, EIF2B2, ATXN7, SMARCAD1, CRTC3, PKDCC, IRAK1, CEP295, KMT2D, HES6, RAB12, REDIC1,
KIAA1586, PLIN2, FLYWCH2, PLCG1, GFOD1, DRC11, SLC35D2, ITPR3, UBE2E1, CCHCR1, XKR6, HSPA2, CSTPP1, ZMYM5, RGMB, SLC1A1, HPS5, CYBC1, YPEL1, USP5, TATDN1, SKIC3, PDPK1, LRFN4, POMK,
DDX19A, CALCB, PHAF1, LACTB2, GPATCH1, CAVIN4, NALF1, POGLUT1, SPRTN, SEMA3A, RTF2, SAP30, TM7SF3, PMM1, ZNF704, SBDS, ZSCAN2, ARHGAP26, NEK9, APPL2, ACD, GRIA3, FADS3, SUPT7L, ZBTB1,
MED23, HDAC5, DLL3, HSPA1B, YBEY, CALCOCO2, WWP2, PHF20, LIN7C, IMMP2L, SORCS2, PHF8, DOCK11, CIPC, POLR3A, MKRN2, PRKD3, TIGD4, ASL, DLG4, EGLN2, PSTK, LMO7, TRUB2, ZBTB38,
TDRKH, ANKZF1, PAIP2B, SLC39A9, ARSB, SEMA5A, POC5, SLC15A3, ZNF106, PRDM14, EIF1AX, LETM1, ZNF397, VIPR2, DLGAP4, GPRC5B, ZNF486, DHRS3, ECHDC2, NABP1, PRDX3, DPH7, CDK16, WDR44, TSGA10,
LIMD1, ATRAID, IMMT, NDUFS6, RPS6KA1, FDPS
